Organism: Homo sapiens
Source: Harmonizome dataset Carcinogenome Chemical Perturbation Carcinogenicity Signatures
Set type: small molecule perturbation
Association: gene-small molecule perturbation associations by differential expression of gene following small molecule perturbation
Measurement: gene expression by L1000 assay

Increased expression (14):
KIF5C HBA1 ADRB2 CTNNAL1 DYRK3 UBQLN2 SPAG4 IKBKE BZW2 LGMN NDUFB11 ACAA1 BRAF PLP1

Decreased expression (12):
- ENOPH1 (enolase-phosphatase 1)
- NPDC1 (neural proliferation, differentiation and control 1)
- CCNB1 (cyclin B1)
- RNF167 (ring finger protein 167)
- DNAJA3 (DnaJ heat shock protein family (Hsp40) member A3)
- CREB1 (cAMP responsive element binding protein 1)
- MSN (moesin)
- POLG2 (DNA polymerase gamma 2, accessory subunit)
- FBXO21 (F-box protein 21)
- RBM34 (RNA binding motif protein 34)
- GADD45B (growth arrest and DNA damage inducible beta)
- TACO1 (translational activator of cytochrome c oxidase I)

Set: CRCGN015_MCF10A.WT.HP_24H:N18
1,2-epoxybutane 10.81 um perturbation at 24 h in MCF10A.WT.HP (Carcinogenome)
